Gene set: CRCGN010_HEPG2_24H:C20
Species: Homo sapiens
Database: Harmonizome dataset Carcinogenome Chemical Perturbation Carcinogenicity Signatures
Description: mitoxantrone 10.0 um perturbation at 24 h in HEPG2 (Carcinogenome)
Set type: small molecule perturbation
Association: gene-small molecule perturbation associations by differential expression of gene following small molecule perturbation
Measurement: gene expression by L1000 assay

Increased expression (1000):
UBE2L6, TRAPPC6A, IFNAR1, TIMP2, MEST, MMP2, DYRK3, NR1H2, DNMT3A, TENT4A, PPP1R13B, NOTCH1, PTK2B, ITFG1, MSRA, EDN1, ATP11B, TERT, H2BC21, FUT1, CIAO3, IL1B, PSMB10, HTRA1, TSEN2,
MYLK, GHR, LAGE3, CTSD, SLC35A3, FBXL12, STIMATE, CEBPD, HEBP1, OXCT1, CSK, SLC27A3, CAPN1, PTPN6, RSU1, PIK3CA, DECR1, CXCR4, TESK1, DFFA, CPSF4, GPC1, SOCS2, SNX7, DYNLT3,
PRKX, TCEA2, ARL4C, CTSL, PLCB3, BZW2, MAMLD1, MCOLN1, H2BC12, CORO1A, LYN, NUCB2, ETS1, PLA2G4A, PTPRK, RAB21, TOMM34, CDC45, RFNG, ITGAE, PRR15L, TMEM109, CCL2, UBQLN2, SMIM40,
GADD45A, MYL9, SHB, SH3D19, TRAP1, STK10, PPARG, TSC22D3, CALM3, PTK2, SH3BP5, LSR, UNC13A, PLP2, H1-2, LPAR2, SQOR, SLC75A1, TMEM212, FAIM, RTL8A, RAI14, PHKG2, MYCN, LPAR3,
KCNIP2, TMEM40, CHAC1, PTGS2, HPSE, SLC4A5, ADGRG1, AP3B2, SYP, H1-5, BPHL, GPR45, PTMS, HAT1, TAGLN3, IL10RB, BUB1B, HSPB1, RNF44, TLR3, MUC1, EFR3B, NHLH1, AP3S1, FCHO1,
NOL3, PCLO, HPCA, GRHL2, LRPAP1, ACKR3, H2AJ, DPYSL3, PCDHA9, PLCH2, CYB561, INA, ECH1, FAABTP, H2BC3, DNASE1L1, ST7L, ST18, RBFOX1, LGMN, MOK, HADH, TGFB3, H2BC9, FGFR2,
FAM246A, PSME3IP1, GNL1, ATF3, P4HTM, NPDC1, MOCS1, CAB39L, ARMCX4, SLC2A11, KCNJ2, NEU2, EXOSC5, CUBN, SUSD4, PRCP, SARM1, ABCC5, NPHS1, ZNF248, IPO13, NBEA, GABRD, TOP6BL, MECR,
WASHC5, ZNF362, PROP1, MYCL, PRAMEF10, DUSP4, GRIK4, NVL, TBXA2R, ELAC1, ANGPTL2, NKAIN1, HOXB3, CKMT1A, CSNK1E, UFD1, ZFP36, CCDC85B, NHLH2, HSD17B10, RBM41, XRCC2, RTN2, ABCG4, TBX6,
SLC17A5, FLT4, ADAMTS13, SLC17A4, ARHGAP8, PSG11, SULF1, UPB1, GDAP2, SORBS3, PACSIN1, INPP4B, FSCN2, SLC16A2, BHMT, PLVAP, MTFR1, PGAP4, SPINT1, CD9, JCAD, BAMBI, SDF4, ST3GAL5, MMRN2,
EPHA3, CCDC25, CAV1, PCK1, KLHL1, GFOD1, IFT54, EPS8L1, MAPK12, CIB2, GHRH, TFAP2A, KCNJ5, GPRC5D, MAPK11, NEUROG1, PSG7, ADIRF, METTL8, ADRA2C, NMU, HUNK, CDH6, APOBR, EFCAB14,
FSD1, ICAM5, WNT7B, PGK1, HSFX2, GTF3A, GSTZ1, MEF2C, RBPJL, CHRNG, NT5DC2, SCNN1D, TRHDE, ZNF154, S100A14, PPFIA3, LDOC1, EXD3, SLC35B1, GABRA3, SPTBN2, H1-4, TMEM50A, VRTN, IQGAP1,
MAPK8IP2, GABRG3, KCNB2, SLC16A8, SNCG, PHF13, POLD1, STARD8, SLC28A1, RIDA, VSX1, ZIC3, THSD4, CD200R1, PARP1, LSM6, TMEM140, FABP6, EXTL3, RRAGB, GUK1, SH2D3A, SFT2D2, PTCRA, KCNAB1,
PARP8, MAP7, SREK1IP1, NAT8, LCN2, CD320, PKD1, SLC6A3, STMN3, IKBKE, MARK1, CETN3, AJAP1, RND3, ARHGEF16, KLK8, SPTLC3, RUNDC3A, OR2C1, LILRA4, IFT38, STAP2, H2AC7, CPA2, KIAA1614,
RAB43, RIPPLY2-CYB5R4, DHRS7, CAV2, TIMM50, PLEKHG5, KL, ZNF532, RIN1, XPNPEP3, TEX13A, KCNS3, ZBED2, PROS1, PEX2, PPIE, MYBL2, CCRL2, NEUROD1, ABLIM3, POLR1B, TBC1D8B, CRABP2, SCRN3, FGF5,
EMCN, SIX3, EML2, SBDS, MTMR1, TMEM120B, PKMYT1, ARHGAP4, RIPK4, PRKAG2, EPN2, RB1, RAC2, RGCC, EML3, RAB11FIP1, IGFBP3, RBFOX2, WDR62, TRMT2B, DBF4B, NTAN1, DNM1, MARCHF2, RUVBL1,
HROB, BRSK2, AOC1, NUCB1, VAMP7, CDK5, RFX3, SNX13, GDI1, MOSPD3, CDH22, PTPRF, PGRMC1, PODXL2, TMEM259, SLIT3, NXPH3, GET1, L1CAM, KATNIP, DCC, SYNPO, GTF2F2, MBTD1, CRYBG2,
GNAT2, PCDHGA8, LY6G6C, POLH, ESRP1, CTNND1, RAB25, IQSEC3, ARRB2, SHC3, TSPAN3, CHST4, ACADL, GAA, H1-1, ADRA2B, SLC6A9, SEMA4F, SEPTIN5, KCNAB3, FGF23, SLC22A2, TMEM14A, FGFR4, ISYNA1,
PCDHGA10, TRIM46, TRO, RTL10, DOP1B, KRT3, ARHGAP28, CDHR5, PDE5A, CRIP2, SPOCK1, SFTPB, SNAP25, CLCN1, H2BC4, CRMP1, DNAJC17, ECM2, ALOXE3, LGI2, TFDP3, SCYL3, NCK2, BCAP31, GNB2,
LINC02854, H2BC15, CYP26A1, GNAL, KLF7, MAPK9, PDE1B, MAGI2, SRD5A3, GINS4, ULBP1, ULK1, ZIM3, OPN1MW3, DDX41, PROZ, PLPPR4, LOC107985101, NPRL2, SLC34A1, NAA10, FAM204A, L2HGDH, CYP4A11, KCNA4,
CA4, GBX2, H2BC14, SGCB, MPC2, CFAP69, UST, FGD1, MCC, LTB, KIF26B, GJA8, PSPN, IFT22, TMEM35B, RPAP2, IGFBP5, FSTL4, HOXC5, KANK3, MMP24OS, C2CD2, ITGB7, SOX2, ATP6V1H,
H2BC6, CHST1, ZNF710, SAMD4B, FKBP8, ZMYM2, NIPAL3, CD47, SPIDR, CHRNA10, MYCBP, BRINP1, RAB40A, ATP6V1B1, KIR2DL5A, DBN1, SMYD3, CMC4, DGCR6L, IKZF4, CAMK1D, MOB3B, GABRA4, SLC26A4, RARG,
PDGFRB, PLA2G2F, INTS1, GRB10, NOPCHAP1, TULP1, RNF170, RHBDF1, EXT1, VPS35L, KCNJ15, ACTL6B, NDST3, HEMK2, VGLL1, TMEM143, NFKBIE, TSPAN12, BEX3, DHRS3, PALM, HOXD9, GPR50, ATG12, ADGRF1,
VEZT, SCGN, KRT9, METTL2A, SORBS1, HTR1A, H2BC5, CCDC30, FLT1, PSMD9, ITSN1, SLC1A7, HOXC8, VN1R1, DIPK2B, PECAM1, TBC1D30, GRN, RNF13, TSPAN4, SAMD14, SLC27A6, CRIPTO3, ESM1, ONECUT1,
GPR87, PAX1, KIR3DL1, CSPG4, HAO2, SCD5, KCNC4, RALYL, GPRASP1, RANBP17, SIRT5, BICDL1, H1-3, ATXN10, UBE2W, AMELY, DENND1A, ZNF33B, EMX1, RTL8C, PFKL, CLTB, BCAT2, SEMA3F, KCNK10,
ARMCX5-GPRASP2, FKBP4, ZFR2, SDK2, PIGF, TES, PADI1, HIF3A, ANGPTL4, UBE2H, COX16, CTIF, HLX, FOLR3, MOSPD1, ARNT2, HTATSF1, CACNA2D1, EEF1AKMT4-ECE2, CLDN14, BNC1, EGLN3, ZNF219, ANGPTL3, HAAO,
GPR27, RPS6KA6, CRIM1, GMPR, NMRK1, IRF6, CACNB3, CNTFR, ST8SIA3, CCZ1B, KAT2B, TBX1, TBC1D9B, LDAH, NCF1, UCP1, PCBD1, JAG2, C1GALT1C1, SOX18, CELA2B, ADGRB1, ENPEP, PI3, ADCYAP1,
LRCH1, PECR, TEP1, HOXC13, MORN1, USB1, WASF3, BCL11A, BIRC7, GJD2, STAU2, NCS1, CTSO, SLC22A6, CD300A, KIAA0930, NT5E, GRM8, CREG1, PSMD2, PTPRU, DLK2, H2BC17, PDE9A, KIRREL1,
MECP2, TDRD12, ODAD2, CBR4, GJB5, ACKR5, FUT5, CDX4, IVNS1ABP, PPP4C, RBKS, GDF2, GNAT1, SH2B2, NEUROD4, NTRK1, CPLX3, PLS3, KCNA1, PCSK2, NDUFA7, PTPN14, ZNF74, AVPR2, HSF2BP,
GDF5, PKD2L1, TASL, DENND2D, H2AC11, AMOTL2, KCNK3, PCOLCE2, KLHDC8A, CRYZL1, CEP162, SLC18A3, SUGCT, G6PC2, COPZ2, IMPG2, NR5A2, KLHL29, ZNF395, RGL4, GLT8D2, FAM234B, ARHGAP35, RBM8A, NFU1,
ZBTB7B, PICK1, CTBP2, CETN1, CHRND, NMUR1, PNLIPRP1, ECHDC3, QTMAN, HCK, IL3RA, CASS4, ZNF135, SPI1, SCN4A, KIAA0408, P3H2, JUN, DGCR2, COXFA4L2, CELSR1, SPATA7, PRMT8, MMP24, USP53,
PTPRS, WNT4, COL1A2, HERC6, CCDC92, YWHAZ, SLC68A1, TMEM63A, MYO1B, GRIN2C, STEEP1, DCUN1D2, RHOQ, AMN, TGM1, EIF2B3, SSTR4, ARL3, PRDM16, VWA7, PRSS16, AIPL1, TRHR, RAMP2, GBA3,
TAS2R4, HOXA3, GJA4, PRSS12, SLC15A3, CAMSAP2, ARHGAP22, NNAT, EPHB1, APBB3, SNAP29, HPRT1, DAPP1, PDZD7, GDAP1, SUPV3L1, CPNE7, AMH, IFT57, SLC22A13, SCIN, ESR2, PARP6, RNF103-CHMP3, VAV3,
RIPK1, PRDM9, RHBDL1, CCN3, PGLYRP4, NHERF4, CATSPERH, ZNF514, NCAPD2, SCARB1, PELI1, KLHL27, INSRR, COBLL1, ZNF467, CELF3, GRM4, MAPK4, DMTF1, ALDH3A2, USP5, SRI, PTGIR, KCNA10, PCGF3,
MTERF4, H3C7, CRYBG3, GEMIN7, MYH15, CETN2, TPMT, SHROOM2, PLXNA3, LMAN1L, GAS6, TMEM160, GPR32, EHHADH, ALX3, PRSS22, CHST12, TOM1L2, OCRL, SCNN1A, H4C15, GPR4, OPRK1, TRABD, SPAG8,
HOXA10, VPS8, BEX4, NKX6-1, DOC2A, PFN2, TFDP2, CDK18, NCAPH2, DKK3, LRRTM2, PDE1A, CNGA1, LMX1B, ABHD17A, RPGRIP1L, NEUROG2, CHPF, CYP2J2, TLX2, SLC12A3, PCDH12, FIS1, FCRLB, DIO2,
NFKBIB, PVRIG, POU6F2, HCAR3, IFT70A, FBXO41, GUCY2D, SLC9A3, ADCY9, CALCR, GRPR, GPALPP1, ZKSCAN1, ADCYAP1R1, NGB, BHMT2, FRMD4A, PODNL1, FBXW4, LAP3, ERVMER34-1, CEMP1, HEG1, BDKRB1, DDR1,
ARHGEF9, PI4KA, ADCY6, SIGLEC6, EMC10, DPF1, GRAP2, SH3GL3, ZNF701, CATSPER2, GRB7, ATP2C1, GFUS, CSF1, HSF4, LOC107987462, ST14, PRKG2, POM121, PATJ, CNOT3, HOXA10-HOXA9, SEMA3E, DRD2, PSMB2,
YPEL5, NXPH4, TMLHE, DUOX1, FOXH1, CASR, ABHD4, PRDM12, S100A5, F11R, DCAF4, PTPRB, RANBP1, ALAS1, DDN, BCAM, PCDHGA11, NTRK3, IMPACT, KLK13, UGT1A8, GSTA1, THY1, CCR9, CCDC33,
MILR1, PLEKHG3, ZNF224, PLPBP, KCNJ1, GUCY1A2, MMP15, MEGF6, PLEKHG6, HDGFL3, MED15, TBX5, SPIN2A, PCDHA2, MYBL1, KCNMB3, SLCO3A1, FFAR3, GNB3, COQ8B, WNT8B, SLC19A3, DNAJB5, MID2, PRRG4,
DLGAP4, ACAD10, TRPC7, EGF, RRS1, KRTAP5-3, PTCD2, SERPING1, CYSLTR1, GPR6, WNT7A, MYH14, ARID3B, DPYSL4, ADAM9, HTR6, TAFAZZIN, SMAD6, SLC14A2, CC2D1A, IL22, HOXC4, HPCAL1, GPATCH2L, CYP17A1

Decreased expression (693):
MYC, FASTKD5, SLC7A5, PLEKHJ1, SUV39H1, PUF60, TIMM9, CEBPA, KEAP1, THAP11, TXLNA, GLOD4, MELK, ANKRD10, CDK7, HERPUD1, CDKN1B, CDC20, MRPS2, UBE3C, NFKBIA, C2CD5, ABCF3, CASP3, CLPX,
PPP2R3C, CASC3, IER3, TCERG1, SACM1L, ARFIP2, TRIB1, RPP38, ZW10, RNASE7, NISCH, EAPP, INPP1, MAP3K4, ADO, RFC2, DNM1L, LBR, CCNA2, ZDHHC6, KDM3A, GNAS, ATP1B1, CLTC, TOP2A,
SCAF8, NUP85, PCNA, SCAND1, YTHDF1, DUSP6, ID2, KLHL21, TXNRD1, SLC35F2, ZBTB35, RNMT, USP1, POLE2, NCK1, FAT1, ATMIN, DDIT4, JMJD6, SLC25A46, CEMIP2, RIOX1, IST1, ABL1, FZD7,
CTR9, BLCAP, ASCC3, ZMIZ1, FOSL1, CDC25B, TWF2, GRWD1, CCNB2, BLVRA, KHDC4, SUZ12, AARS1, COPB1, HMGCS1, NOL8, CHERP, TUBB6, PLK1, PRPF38B, RPL36AL, ZCCHC8, ST6GALNAC2, HMOX1, PRKCD,
DDX10, HEATR1, CYTH1, DNAJB1, TLE1, PIP4K2B, IBTK, MRPL12, COG4, TBP, WDR82, KIF14, TATDN2, PSRC1, AKAP8, GGNBP2, VAPA, PPP1R8, TLR4, MSH6, AXIN1, TFB2M, IQGAP2, AURKA, DBF4,
LASP1, CAPN7, AAR2, NRIP1, TCTN1, RBM39, CDKN2AIP, PSMG1, AFG3L2, FHL2, MAPK1IP1L, ZNF207, CDK6, SPAG4, SESN1, RAB22A, TRIB3, IARS2, KDM5A, NOP56, TBC1D4, KLHDC2, YTHDF2, NRBF2, YTHDF3,
IGFBP1, ADAM10, SS18L2, EMC8, CMC2, SAP30BP, SYNGR3, CH25H, MGA, RABGEF1, TTC4, PUM1, MAPK6, SRSF2, TIPIN, EGR1, CENPN, DCPH1, RPS6KC1, HOXA5, HMGCR, NOLC1, ZZZ3, PSMG2, ERBB2,
ARID5B, ZBTB11, LTF, TM9SF3, CSTF1, CGRRF1, LRRC47, MKRN2, C5, SSUH2, EIF4ENIF1, PPM1D, PUM2, CEP76, RPS4Y1, RPL36, DDX28, SPTAN1, MRPL46, NLRP2B, YTHDC1, SEC16A, RTRAF, VPS4B, THUMPD1,
KANSL2, PDF, CDC6, TRAPPC4, MPHOSPH10, SMIM10L1, TOMM70, GDF15, MAT2A, ARID4B, RANBP2, RRP1B, EDC4, SPDL1, HNRNPA2B1, ASDURF, MRM3, BCOR, MAK16, TEFM, SLC25A13, DAG1, SAV1, CCDC86, ZNF106,
FAM222B, ERAL1, SLC2A6, TIMM13, TOP2B, DHRS11, TFB1M, GOLPH3, SLC22A3, EEIG1, G3BP1, SNAPC1, CLTA, HSD17B11, SLC19A2, MLEC, PSMC6, RBM14-RBM4, ELOA, ENOPH1, ADNP, TNFRSF1A, VPS4A, ZC3H11B, MVP,
SLC25A38, NUP98, U2SURP, RHOF, TMEM11, BTBD3, SRP54, CD58, EIF4H, TGFBR2, RSRC2, BCL10, TSPYL1, FRAT2, EXOSC9, WEE1, RIOK2, TMEM185B, CAAP1, USP22, CKAP5, SQSTM1, SPPL2A, TCP1, NOL11,
VCPKMT, TBC1D3G, PRUNE1, PPP2R2A, DLGAP5, PMPCA, AATF, DNAAF2, RNF4, SNUPN, UQCR10, SRSF3, NOP2, ALG6, PTGDS, SMG8, VGLL4, URB2, BCLAF1, BAZ1A, PPP1CC, AGMAT, ICAM3, TBC1D10C, USP8,
MRGBP, KRT10, IDI1, CTCF, ZDHHC7, FBXO11, IRS2, GEMIN2, MFAP1, ZNF443, SUCO, UAP1, SEC24B, FBXO5, GNL3, ANKRD17, RCOR1, AP1G1, UTP3, MOGAT2, GABPB1, NOC3L, ATF4, PCM1, BDH1,
IDH1, IGFBP4, ZNHIT3, PPRC1, GNA11, CASP7, PCDH9, TERF2IP, RPRD2, WDR43, MYO5C, VTA1, PACSIN3, IPCEF1, SRC, KIN, SLIRP, ERH, TRIAP1, SBNO1, MRPL18, CWC25, CHUK, ETNK1, ZNF518A,
PIP5K1B, IPO7, SEPTIN9, CCDC59, NCOA6, TRPC4AP, IMPA1, ACBD3, POLR3E, ELF2, ESF1, SASH3, MRFAP1L1, RBM25, GTF2A2, TSLIG3A, PRPF39, RBM15, EDEM1, TM9SF2, SEH1L, DHRS2, LACTB2, COCH, NUP43,
DHX29, WTAP, TMEM97, WDR37, TMEM186, MED17, MRPS35, KLHDC4, ABCE1, CLIP2, DOLK, GALK1, NAA15, KRR1, PTS, MARCKSL1, SIRT1, ZNF281, TASOR2, LANCL2, HDAC4, IER2, UTP18, EPM2AIP1, EXOSC10,
PKIG, EIF2AK3, FAM53C, SPINK2, COL9A3, TSPYL4, ACTG1, MRPS7, COASY, CEBPG, HAPSTR1, CBLL1, NINJ2, KIF13B, DYNLL1, PNRC2, GRPEL1, MCM9, NARS1, UGDH, POU2AF1, BST2, LRRC41, MRPS17, PRPF3,
POM121C, SMC4, SULT1A2, GMFB, PRNP, LAMTOR3, LARP4, TENT5C, IGF2BP2, TLCD3A, NELFB, USP14, GEMIN4, TUBG1, SYNRG, MTO1, SRRD, FEM1B, POLD4, ATAD2, SIX1, NAP1L4, MBIP, VCP, EML4,
SLC39A4, MKNK2, SREK1, OTUD3, UBP1, MRPL16, EMC6, MSL2, NUDC, UTP6, DPF2, TMEM115, CHPT1, USP9X, UPF2, ASAP1, PSMD12, PSMD7, EIF5, SEC23A, ARCN1, LOC124900388, FKBP11, SLC17A9, RNF220,
ZBTB24, DDX52, VAT1, SPATA2, TMEM87A, GTPBP6, CPVL, ARPC5L, LDHD, SOCS6, SLC25A44, TDG, PLAGL2, NEMF, JPT1, HSPA14, SDAD1, RPS6KB1, TRAPPC3, UGT2B28, SF3B4, MIS12, KRT7, RETREG3, CRY1,
ZNF146, YRDC, CARM1, CRLF3, SETD1B, SLC20A1, CBFB, FAM216A, DNAJC2, DIMT1, PLP1, MYBPC1, PMP2, NELFA, SF3A2, HDAC1, SHCBP1, BRIX1, ALDH1A1, ZNHIT6, SAA4, FBXO34, DNTTIP2, COA3, PTCD3,
B2M, SLC38A2, NCBP3, OXA1L, GFPT1, CDKN2A, LIPG, SUPT6H, BUD23, ELAPOR1, SUMF2, EPS15, PRPSAP1, ATP5F1E, CNIH1, RHOG, ARFGEF2, ATP5IF1, OCEL1, ATF5, MPC1, FLVCR2, CCT3, EDF1, UTP20,
PPP4R3B, RRAGA, CENPC, TRIM26, CAPN6, RPL18A, PSMD3, TOB1, NKAPD1, SEC24A, HHEX, GNE, CDK2AP2, UBC, GTPBP8, SF3A1, EEF2, SLBP, CENPT, ZNF593, MIS18BP1, TFAM, ING3, PNN, MAGED1,
RPS27A, DLAT, ZBTB25, TNFRSF21, SRSF11, TPX2, MRPS27, CYP24A1, WDR6, MSL1, ARGLU1, SECISBP2L, HOMER1, FMO5, STAM, LTN1, ZBTB38, KRT18, PSMB1, SF1, LDHA, RNF111, THAP1, ENDOG, COQ10B,
BRD1, THAP12, SERBP1, SETD2, CPSF6, RRP12, RBM7, SOAT2, MED23, URGCP, UBE4A, ASF1B, VPS11, S100B, ZNF672, USP33, WDR12, SLC3A2, POLR2D, SMAD7, GCNT3, TNFRSF10B, SMC3, UTP11, REXO4,
PDCD6IP, SCRIB, GRSF1, BRD2, GPX4, TUBA1B, PLAT, DDX3Y, HMGXB4, NAPG, COLGALT2, VAPB, DIABLO, IMPDH2, ZDHHC14, FNBP4, MEX3C, AKR1D1, CHIC2, ODF2, CHEK1, SNX5, GALE, PRDX1, CDC123,
H2AX, CHKA, CLCN6, CERS1, TCN1, ALOX15, MARCHF7, SLC25A3, PDCD2, CTSH, ATP7B, SNX11, TACC3, TTI1, AKAP17A, ASF1A, TFIP11, DLK1, DCP2, ZCCHC2, RESF1, PRMT3, KPNA2, TMOD3, LSM7,
NUP133, NACC2, RPS13, FN3KRP, YLPM1, ARID4A, TIMM10B, ASXL1, MCM10, KAT7, DONSON, RPL34, TAF15, FEN1, BIRC2, ZBED5, TUBB4B, CSTF3
